# BRD-K49328571_dasatinib_HCC515_24_h_0.04_um

Organism: Homo sapiens
Source: Harmonizome dataset LINCS L1000 CMAP Signatures of Differentially Expressed Genes for Small Molecules
Set type: small molecule perturbation
Association: gene-small molecule associations by differential expression of gene following small molecule perturbation
Measurement: gene expression by L1000 assay

Increased expression (181):
1060P11.3, ABCG1, ACAA1, ADAMDEC1, ADAMTS1, ADRB2, AGR2, AKR1B10, AKR1C1, AKR1C2, AKR1C3, AKR7A2, AKR7A3, ALDH2, ALDH3A1, ALDH3A2, AMDHD2, AQP3, ARHGEF12, ATP2B1, ATP9A, BAMBI, BCL3, BEX1, BPTF,
C1RL, C3, CA12, CALR, CAPN1, CBLB, CD36, CD44, CD8A, CDK19, CEBPA, CEBPD, CFB, CHI3L1, CHL1, CLU, CMAHP, COL9A2, CP, CPD, CPS1, CPT1A, CRAT, CRIP1, CRYM,
CTSD, CXCL5, DEPTOR, DHCR24, DLK1, DNAJC12, DPP4, EHF, EIF4B, ELF3, ENAH, ENPP1, EPHX1, FASN, FBN2, FGB, FGFR4, FGG, FOXO4, FXYD2, GANAB, GPX4, HLA-DQA1, HMGN3, HMOX1,
HSPA1A, HSPD1, IFITM1, IPO13, KCNJ16, KDM3A, KRT13, KRT19, KRT7, LCN2, LTBR, LY75, MAGEA3, MAGEA6, MAN1A1, MAOB, MAP4K4, MAP7, MAPKAPK3, MAPT, MARCHF6, MPPED2, MSX1, MUC1, MUC16,
MVP, MYLK, MYO6, NEAT1, NLGN4X, NNMT, NTS, NUPR1, P4HTM, PAPSS2, PBX1, PBXIP1, PDGFD, PDZK1IP1, PECR, PEG3, PGGHG, PKM, PLAAT4, PLCB3, PLD3, PLEKHA5, PLEKHB1, PON2, PRAME,
RAB40B, RARRES1, RBM47, RGS1, RSRP1, S100P, SCAMP1, SCNN1A, SEC31A, SEL1L3, SELENBP1, SELENOP, SERPINA1, SLC1A1, SLC34A2, SLC3A1, SLC44A4, SLPI, SNHG14, SNHG32, SPINT2, SPON2, SPP1, ST3GAL5, ST6GAL1,
STAT3, SYNE3, SYT1, TAPBP, TBC1D16, TCIM, TCTA, TFAP2B, TFF1, TM7SF2, TNFAIP2, TNFRSF1A, TNFSF10, TOB1, TOX, TOX3, TRAK2, TRIM16, TSPAN12, TXNIP, UGDH, VAMP1, VAT1, WASF1, WDTC1,
WFDC2, WIPI1, WNK1, XBP1, XIST, YBX3

Decreased expression (166):
FERMT1, TM4SF1, IFI44, ADGRL2, EPHA2, SPRY2, PLAT, BTG3, PBK, CCNB2, MRPL19, HES1, ADAMTS5, CDH10, DTL, TPM1, ZNF395, CASP7, KIF14, ATF3, GBP1, LTF, GALC, ITGA6, PTGER4,
FSD1, PCSK1, EREG, TUBA4A, OGFRL1, CSNK1A1, FEZ1, CAVIN3, DDX3Y, CXCL11, CENPU, HLA-DQB1, EFEMP1, JAG1, F2RL1, PLEK2, HBB, TYMS, IGF2BP3, TAGLN, PLAUR, ASAP2, SLC43A3, RHBDF1, STAT1,
GPRC5A, SIK1, CTNNAL1, MGLL, CCNA2, GAS1, FABP5, LMO3, IARS2, YME1L1, ADO, MICALL1, HPRT1, JUN, ATG3, MICAL2, PMP22, FABP7, PLA2G2A, CCND1, FAS, IGFBP5, ALDH1A2, PHLDA2, NT5E,
ACOT7, RGS4, USP1, CDC42, IFI6, MYBL1, PRSS3, ARL4C, IFI44L, ALDH1A3, GATA3, DEFA4, IER5, NFE2L3, GGH, CKS1B, TRBC1, CCL2, ME2, NIBAN1, FOSL1, HBEGF, SERPINB5, TMEM123, SAP30,
MRPS16, POLG2, LGALS1, IGKV1-5, CD1E, F3, PCNA, ZWINT, RRM2, NPTX2, FGL2, S100A9, APOE, DSG3, SMURF2, EZH2, SLC35F2, RUBCNL, MAFF, COL4A2, CRYAB, NEK2, HOPX, RBP1, CHIC2,
SPINK2, CCN2, PRG2, SFRP4, CHST2, ENO1, CKS2, SLC2A5, MTCL1, CLC, TFAP2A, SLC16A1, COL5A2, ACTA2, MGP, SPOCK1, APOBEC3B, THBS1, LIMA1, PRSS2, DPYSL2, SPATS2L, RGS10, PSRC1, ENC1,
EPHB2, IGFBP7, AREG, SERPINB2, FCER1A, AXL, EGR2, AZGP1, CD200, POLE2, RPS4Y1, ITM2A, SMYD2, MAD2L1, PTHLH, SNAI2
